K562 ANACARDIC ACID 10UM 24H
Homo sapiens, Enrichr library Sciplex Drug Perturbation Signatures 2025

Set type: genes differentially expressed after treatment with a drug or compound
Resource: https://jaspar.elixir.no/

Up-regulated or higher (500):
LRP5 C2CD3 XPO6 LEPROT RABGAP1 FTH1 LRP10 TANC2 RAD23A SMARCC1 ZMIZ1 CD151 SMG5 PRR11 PSME1 PDE7A EXOSC6 RCSD1 ATP6V1A PTPRJ VDAC2 RFWD3 KAZN LASP1 CDCP1
USP3 METAP1 ADD3 TXNRD1 LAPTM4B KRT8 APPBP2 PCDHB16 PSMD7 NIBAN1 PSMD4 KHDC1 SEPTIN6 ANTXR2 APOOL MAML2 FASTKD4 BUB1 TNPO1 BMP2K HDGF COPG2 MTX2 CFAP161 TANK
MEAF6 CHPT1 MINDY3 PKM UBC POLR1B KRT18 NSRP1 SNRNP200 CELF1 COPE CTDSP1 KIF11 SLC39A6 SREK1 ARHGAP21 SKA2 AK1 SMARCC2 AIG1 RAPGEF1 TEX2 TUBA1B WNK1 GRAP2
HS2ST1 PSMD6 RPL23 TAF1 BCAS3 MTHFD1 MDK IFI6 GMDS YY1AP1 RACK1 CCT3 MARCHF3 UBR3 NFKB1 SRFBP1 RPL15 CD84 DEF6 MND1 GNPDA1 PACS1 JARID2 ANKS3 CDAN1
ZDHHC17 GPR137 MKI67 HSD17B11 EMC3 PPM1D HNRNPD GALNT10 LSM7 MKLN1 ATP5F1A ZBTB46 NUCKS1 RMND1 METTL16 SATB2 SLC39A11 FOXO3 MACROH2A1 HACD3 PMEPA1 SQSTM1 ADIPOR2 THADA CBL
ASCC1 GAPDH TMEM123 CCDC138 NCAPG PPM1E ANO10 FAM193A SNX1 ACTR2 TRAPPC10 CCND3 NSUN2 IP6K2 UQCC1 MARK2 TCEA1 STIM1 FBXW8 MAP7 ABHD3 SEPTIN11 TFDP2 ANK3 CNNM2
FER TBC1D2 ADAM10 CAP1 PDE4D HBG2 ACADM GPBP1 COMT NOL10 NUP62 RERE RPL4 WARS1 WAC PHLPP1 ATP5PB ABL1 KAT6A STARD4 DEK SNAP29 KDELR1 MARK3 ACTN1
PDLIM7 POTEF ANKRD11 CAMKMT RSBN1 AGAP1 DDB2 PIK3CB SP3 FLNC ERC2 GTF3C3 COLGALT2 STK24 CTTN HSPB1 ZCCHC7 PSMB7 PIP4K2A UBE2O SPTLC2 ZFPM2 SIK2 ZNF266 HOMER1
KNTC1 ST6GALNAC1 RBM15 RPS6 RRM1 NCOA3 LOC112694756 NFATC3 WDPCP PHGDH TMEM263 HBG1 SRPK2 HELQ RSL1D1 MBTD1 MORN1 UBE4A STON2 TNNT1 ECI1 NSD2 PIP5K1B TJP1 PPP2R1B
SMAD3 CNOT2 NDUFA1 SNRPB MIA3 SPAG9 PARD6B PDS5A GSTO1 MCM3 CENATAC CDK19 PPP1R9B WEE1 RPS27A PSMD14 HAT1 SULF2 MYO19 HPRT1 AP2B1 RPL8 SGMS1 ZNF638 TOP2B
NARS1 UIMC1 RPS17 CUL2 P4HA1 SOX6 H2AZ2 RPL19 INO80 FNIP2 ATAD5 CRPPA RLF TRIM33 RASSF3 RTL10 STXBP5 SET PRIM2 COP1 BZW2 SLC2A1 DAND5 LRRC8B RNFT2
DIDO1 GALK2 SLTM ZNF644 ASCC3 STYXL1 AHI1 DCAF12 UBAP1 ABCC1 EPS15 RHPN2 ACBD6 GALM PARD3 MAST2 TEC PPP1R12B TET1 RBM41 CHD4 DNM1L TMEM164 PPIG IGF1R
OGFOD3 SLC5A3 PRKCA RBFOX2 VKORC1L1 SLMAP ZNF589 PLEKHA5 TTLL12 PTBP1 POC1B BCL2L2-PABPN1 BAZ1B TOMM20 NRIP1 ZNF804A PCBP2 ENOX2 ZNRF1 NOP58 RAB3GAP2 DCAF1 ELOVL5 VEZF1 VPS53
KDM6A ENO1 CRTC3 PEAK1 GPATCH8 UBL4A CPEB3 ERICH1 CLTC PLCL1 ZBTB20 HPCAL1 PHF21A TMEM184C ARAP1 RNF149 S100A10 CDC42BPA PTPN7 ZFAND3 HACD2 FNBP1 ZC3H8 RRBP1 GRAMD1A
WTAP CD63 VPS72 STAG2 DYRK1A MZF1 RNF145 TRIM24 FAM178B BSG HM13 TUBB SERINC3 CNTNAP2 TRA2A RPLP1 RPLP0 GRTP1 TKT TMEM165 LGR4 KRT19 SLC7A6 TYK2 ATP2C1
KMT2C SCAMP3 DCTN5 CHCHD2 PAFAH1B1 MTHFR RPL23A HERC4 PLEC DOCK11 CTNNBIP1 WDR59 CEP350 SSX2IP SYNGAP1 USP4 ACTG1 PDLIM5 PPP6R3 RPS18 CLIC1 MED13 STAM ALDH1A1 ATP2B1
USP6NL SLC9A8 WDR44 NUP153 GTF2I EVL ZKSCAN1 RHOC PTPRS ANLN GOLM2 TTC28 TTC19 NPEPPS PFN1 NASP PLAUR HSP90AB1 CLHC1 RPS11 GPALPP1 NALF1 PHIP ERBIN ERC1
ACER3 SEL1L3 SMG6 CD53 ATP2A3 STT3B GSTP1 SMAD2 IGF2BP3 AK3 ABO RNF115 SF3A2 PCYOX1 RPL5 COX5A TUBD1 ARL8B LYPLAL1 WSB1 GPBP1L1 UNK DLG5 TAX1BP1 EXOC2
LUC7L3 TMEM223 SH3GLB1 KIF18A ELF2 KDM2B PPP3CC MORN4 RPL6 UBR4 ETV6 PLIN4 NAP1L4 FBXO42 SCAF11 PLA2G12A ITGA5 ELL GSE1 SERP1 FOXJ3 CRTC1 KIF13B TRIM28 SH3BGRL3
CERT1 ATM SEMA3C ABCC4 USO1 AIMP1 AFF4 TOPBP1 CTSD CERS6 PTGS1 MTOR CENPC UBE2D3 ATF7IP THOC2 HIPK3 ANGPT1 UBAP2 DENND1A GABRE INTS7 CKAP5 OLA1 VPS54

Down-regulated or lower (500):
SRRM2, SFSWAP, CLYBL, ESYT2, OGA, ILRUN, MRNIP, TAOK3, RAB31, STAU2, EXOC4, SETD2, GSK3B, CMTM4, NAA50, PRP4K, EIF4G3, HBZ, ITGB1, PRRC2B, ELP4, NQO2, AHCTF1, CDCA8, TPR,
KATNA1, CTSH, PNISR, GOLGB1, SMYD3, MAP3K5, CNOT1, CHD7, SEC16A, ATRX, NUDC, STIP1, TTC27, ACSL4, BCCIP, NUP98, TANGO2, ARB2A, SIPA1L1, AGPAT5, SFPQ, EIF2B3, METTL8, CYFIP1, HLCS,
TSLIG1, ATG7, CHCHD3, CCAR1, LCORL, ADPGK, MYO18A, AFF1, GAB3, ARHGAP24, SLC35F5, TGOLN2, SLC1A5, TBC1D22A, ATP5MG, RYR1, SELENOF, SND1, UGGT2, SRP72, HNRNPU, FNBP4, ARHGAP12, CCDC124, ACACA,
CARD11, PPARGC1B, GOLPH3L, PHB1, SPPL3, OGT, HUWE1, MACO1, PWP1, NR6A1, BRD4, TNPO2, LRPPRC, LIN28B, VCPIP1, SOAT2, TYW1B, KPNA4, ATP1B3, DRC8, EIF3E, NUP35, SUMF2, PDE8A, LARP4,
AFG3L2, ZNF124, DOCK8, DHRS7B, KSR1, SCARB1, GOLPH3, MDN1, MTFR1, TOM1L1, MDM4, GEN1, SAMD4B, WDR70, SACK1A, TUFM, PARPBP, PTMA, NSMAF, PPP2R5C, HNRNPF, USP9X, ZCCHC17, NUDT4, NUDT3,
FDPS, MLEC, TIMELESS, MPHOSPH9, BLZF1, KIF2A, MLLT10, GATAD2B, TRAP1, NKTR, H2BC15, SLC9A1, TIMP1, ACSL3, LRP12, ZNF148, HSPA5, AFTPH, CCDC12, PABPC1, WDR4, MMAB, KIF14, RNF41, CNOT10,
RINT1, MYO3B, ATP11A, ELOF1, EGFL7, ANKRD17, TENM1, PPP2R2A, RELN, GDNF, UTP4, ARHGAP11B, CTDSPL2, CRLF3, CCDC88A, TNRC6B, MZT2B, CSE1L, PNPT1, UBAP2L, ARK2N, UPF3A, ATAD2, P4HB, RAB27A,
FBXO11, TASOR2, UBE4B, CDC42SE2, DNAH14, SUCLG2, PPM1G, PPP4R1, FANCI, PKIB, NDFIP1, SCN9A, GATAD2A, NOL4L, RYBP, PRAME, TFRC, MED13L, PSME4, GART, SLC6A6, USP47, SPIDR, SMIM44, PRRC2C,
RHD, MAN1A2, DDI2, UCHL5, FAF1, LMAN2, REV1, KLHL22, NARS2, BPTF, ACTN4, DNAJC7, FAM171A1, CLASP1, MOB3A, TP63, HP1BP3, RAD18, PTGFRN, FAM13A, CUX1, FOXP1, GOLIM4, FHIT, CLINT1,
SPTBN2, POLG2, KIDINS220, MSI2, GPHN, DARS1, GULP1, EXOC6, MARCHF6, DDX10, ZNF407, VWDE, PPP1R12A, SP100, LUC7L, RSPRY1, SF3B1, OGDH, SHLD1, RBL1, ADGRV1, MAP2K1, XPO7, GRB2, CRKL,
HSP90AA1, EZH2, DYNC1LI1, EEF2K, NMNAT3, ITFG2, PTPN12, STK40, MAPKAP1, LETMD1, NCOR1, RPRD2, PSMA1, CAB39, CCDC18, ABCC5, CARS1, BABAM2, TRRAP, TAF2, POLK, NUSAP1, THAP4, NSD1, NAP1L1,
SEC31A, KIAA1958, GTF2H3, SUSD1, STAT5A, PHC3, COMMD10, KIAA0319L, OSBPL3, UBA2, CCNL2, PKP4, SOS1, SLBP, CCDC137, SPC25, XPO5, AGO1, ERI3, HSF1, CEP85L, BRAF, TET3, STX5, EGLN1,
RPL7A, SLC19A1, SERBP1, EIF2AK3, AGL, RNF130, SLC25A33, ZRANB3, FTO, CHEK2, PRKCB, ZSCAN5A, RAB1A, MRPS21, DIP2A, FAM222B, LRRFIP2, UQCRH, MYO18B, XPO4, TPX2, CDKAL1, TRAPPC8, UBAC2, SAMD4A,
UBR5, GATAD1, TESK2, SYNJ2, ETF1, EFTUD2, FLT1, XRCC5, RNF168, SMCHD1, CEP192, GMPR, ZNF106, EPB41, AGPS, NFATC2IP, SERGEF, ITCH, RAB11FIP1, INPP5A, CSTPP1, PRKDC, USP33, QSER1, GABRG3,
KDM5B, PDPR, ARHGAP6, ZNF789, COTL1, ZFC3H1, TRPM7, SCAND3, MYB, DDX56, SCFD2, USP32, RNF19A, DYNC1H1, OPA3, PPM1F, TEAD1, SLC44A5, DIAPH1, DCHS2, RHBDD1, ATIC, DNAJC1, UBN2, SBF2,
IMMP2L, OS9, PRC1, MDH2, RIPOR3, HNRNPR, GALNT1, SLC38A1, ANKIB1, PPP6R2, TFCP2, DNAJC5, LARS2, STMN1, YWHAB, PPP2R5A, CFAP70, ZEB2, SSBP2, MIPOL1, RPL7L1, CEP170, MEF2C, FANCD2, HSP90B1,
KIF5B, PTGES3, MYO1D, NFIA, DDX46, KHSRP, BST2, LDLR, AP3D1, LIMA1, CLASP2, ARL15, KIF2C, DDX52, DEAF1, CORO2A, CADM2, PRKAR2B, AP3B1, TCP1, MELK, OSBPL9, CPED1, ROCK1, ZMYND8,
FXR1, PTH2R, DNAJC2, ABL2, NUMB, HDAC8, RTF2, KIAA1328, NDUFAF2, STARD3, UBXN4, RSRC1, BAZ2A, CBFA2T2, AFDN, MUSK, FARS2, DGCR2, CTBP2, CHCHD6, ALDH1A2, SSBP3, CHST11, BRCA2, SUPT3H,
PHKB, RORA, EZH1, GPHRA, LIMS1, UBE2K, EXOSC7, PARD3B, ATP2A2, DFFA, DLG1, MFN2, PPRC1, ZNF292, MIB1, RFX2, PPIB, TAF3, BIRC6, VPS8, MTG2, PUS7, TMEM131L, HEATR1, ACBD3,
CALN1, VCL, CAPRIN1, VWA8, CSNK2A2, AMBRA1, PLEKHM2, CMSS1, IREB2, PIAS1, RPS10, NFAT5, CEP152, FKBP5, SON, NUP210, MAP3K14, N4BP2L2, BCAT1, YARS1, AQR, TMEM209, ZDHHC14, STAT5B, SIL1
